Organism: Homo sapiens
Source: Harmonizome dataset Tahoe Therapeutics Tahoe 100M Perturbation Atlas
Set type: drug perturbation
Association: gene-drug perturbation associations by differential expression of gene following drug perturbation
Measurement: gene expression by RNA-seq

Increased expression (100):
GAPDH, NPM1, FTL, NUP58, MCTP1, HSP90AB1, ZNF292, NEDD4L, KDM3A, EIF1, EEF2, SRRM2, ZFAND3, RPL23, QKI, GOLGA4, RPLP2, UBC, SPAG9, NCKAP1, NAMPT, MDM2, RPS12, GLS2, RTN4,
ADAM9, TSC22D2, RPS3, PNISR, RAD21, EPB41L2, RPS25, YWHAZ, RPL5, RPL19, PSME4, RPS17, POLR2A, EEF1A1, PTMA, RPL21, CUL3, FUBP1, WDR43, TRIP12, PRRC2C, CCNL1, KIF5B, ATP13A3, BRD2,
LUC7L3, RPL12, EIF3A, RYBP, CTNNB1, RPL17-C18orf32, SREK1, PLK2, YBX3, TFG, PPP3CA, TAF1D, NEK7, RBM39, MED13L, PHIP, UGCG, ADM, BTAF1, KMT2E, HELZ, CASC3, TUBA1B, PUM2, UBR5,
HNRNPU, CDC73, TFRC, HSP90B1, TPM3, PICALM, RPS23, RPL11, MKLN1, YBX1, RLF, ZNF207, PAPOLA, ZC3H15, PPP1R15A, ERBIN, EIF3E, CTNNA1, RPL3, USP15, PSMD14, WAC, CHD1, MATR3, RB1CC1

Decreased expression (100):
- AKAP12 (A-kinase anchoring protein 12)
- VIM (vimentin)
- EFNA5 (ephrin A5)
- EXT1 (exostosin glycosyltransferase 1)
- SLC8A1 (solute carrier family 8 member A1)
- PBX3 (PBX homeobox 3)
- MMP12 (matrix metallopeptidase 12)
- NALF1 (NALCN channel auxiliary factor 1)
- LSAMP (limbic system associated membrane protein)
- KIAA1549L (KIAA1549 like)
- PHACTR1 (phosphatase and actin regulator 1)
- SAMD3 (sterile alpha motif domain containing 3)
- CDH13 (cadherin 13)
- ADAMTS6 (ADAM metallopeptidase with thrombospondin type 1 motif 6)
- PRKG1 (protein kinase cGMP-dependent 1)
- GPC6 (glypican 6)
- TRIO (trio Rho guanine nucleotide exchange factor)
- PTPRG (protein tyrosine phosphatase receptor type G)
- NAV1 (neuron navigator 1)
- C2CD2 (C2 calcium dependent domain containing 2)
- SIPA1L3 (signal induced proliferation associated 1 like 3)
- MAPKAP1 (MAPK associated protein 1)
- SDCCAG8 (SHH signaling and ciliogenesis regulator SDCCAG8)
- KCNMA1 (potassium calcium-activated channel subfamily M alpha 1)
- NTM (neurotrimin)
- PLEKHA5 (pleckstrin homology domain containing A5)
- ASPH (aspartate beta-hydroxylase)
- PTPRD (protein tyrosine phosphatase receptor type D)
- KCNQ5 (potassium voltage-gated channel subfamily Q member 5)
- SRGAP1 (SLIT-ROBO Rho GTPase activating protein 1)
- AGAP1 (ArfGAP with GTPase domain, ankyrin repeat and PH domain 1)
- ERRFI1 (ERBB receptor feedback inhibitor 1)
- KIAA1217 (KIAA1217)
- APBB2 (amyloid beta precursor protein binding family B member 2)
- MYO10 (myosin X)
- LIMS1 (LIM zinc finger domain containing 1)
- LIMCH1 (LIM and calponin homology domains 1)
- PTK2 (protein tyrosine kinase 2)
- IMMP2L (inner mitochondrial membrane peptidase subunit 2)
- FOXP1 (forkhead box P1)
- PRKCE (protein kinase C epsilon)
- MACF1 (microtubule actin crosslinking factor 1)
- FMNL2 (formin like 2)
- RAD51B (RAD51 paralog B)
- MAP3K20 (mitogen-activated protein kinase kinase kinase 20)
- EGR1 (early growth response 1)
- NDRG1 (N-myc downstream regulated 1)
- RBMS3 (RNA binding motif single stranded interacting protein 3)
- ANTXR2 (ANTXR cell adhesion molecule 2)
- RNF213 (ring finger protein 213)
- ARHGAP18 (Rho GTPase activating protein 18)
- SBF2 (SET binding factor 2)
- SUPT3H (SPT3 homolog, SAGA and STAGA complex component)
- TANC2 (tetratricopeptide repeat, ankyrin repeat and coiled-coil containing 2)
- CDK6 (cyclin dependent kinase 6)
- DOCK4 (dedicator of cytokinesis 4)
- FN1 (fibronectin 1)
- ANO6 (anoctamin 6)
- CUX1 (cut like homeobox 1)
- PACS1 (phosphofurin acidic cluster sorting protein 1)
- DST (dystonin)
- COL6A2 (collagen type VI alpha 2 chain)
- CD109 (CD109 molecule)
- RIGI (RNA sensor RIG-I)
- ITGA6 (integrin subunit alpha 6)
- RUNX1 (RUNX family transcription factor 1)
- CALM1 (calmodulin 1)
- IGF2BP2 (insulin like growth factor 2 mRNA binding protein 2)
- BMAL2 (basic helix-loop-helix ARNT like 2)
- RBMS1 (RNA binding motif single stranded interacting protein 1)
- HMGA2 (high mobility group AT-hook 2)
- NRP2 (neuropilin 2)
- SAMD4A (sterile alpha motif domain containing 4A)
- DSCAM (DS cell adhesion molecule)
- COL6A1 (collagen type VI alpha 1 chain)
- RASSF8 (Ras association domain family member 8)
- IFI16 (interferon gamma inducible protein 16)
- MAML2 (mastermind like transcriptional coactivator 2)
- VEPH1 (ventricular zone expressed PH domain containing 1)
- CALD1 (caldesmon 1)
- ZEB1 (zinc finger E-box binding homeobox 1)
- ANXA2 (annexin A2)
- WWC1 (WW and C2 domain containing 1)
- NSD2 (nuclear receptor binding SET domain protein 2)
- TNNC1 (troponin C1, slow skeletal and cardiac type)
- EIF4G3 (eukaryotic translation initiation factor 4 gamma 3)
- ANK3 (ankyrin 3)
- TPT1 (tumor protein, translationally-controlled 1)
- ITPR2 (inositol 1,4,5-trisphosphate receptor type 2)
- SPATS2L (spermatogenesis associated serine rich 2 like)
- PCDH9 (protocadherin 9)
- EGFR (epidermal growth factor receptor)
- TAS2R14 (taste 2 receptor member 14)
- SEMA4B (semaphorin 4B)
- KDM2B (lysine demethylase 2B)
- RFX8 (regulatory factor X8)
- RPTOR (regulatory associated protein of MTOR complex 1)
- PITPNC1 (phosphatidylinositol transfer protein cytoplasmic 1)
- MTHFD1L (methylenetetrahydrofolate dehydrogenase (NADP+ dependent) 1 like)
- SSH2 (slingshot protein phosphatase 2)

Gene set: Docetaxel (Trihydrate)_LOX-IMVI
Docetaxel (Trihydrate) perturbation in LOX-IMVI cell line (Tahoe Therapeutics)
